# LJP007 MCF7 24H-tivantinib-10

Organism: Homo sapiens
Source: Enrichr library LINCS L1000 Chem Pert
Set type: genes differentially expressed after treatment with a drug or compound
Resource: https://clue.io/

Up-regulated or higher (129):
- ABCC3 (ATP binding cassette subfamily C member 3)
- ACSL1 (acyl-CoA synthetase long chain family member 1)
- ACTC1 (actin alpha cardiac muscle 1)
- ACTG2 (actin gamma 2, smooth muscle)
- ACTN1 (actinin alpha 1)
- ADAM28 (ADAM metallopeptidase domain 28)
- ADH1B (alcohol dehydrogenase 1B (class I), beta polypeptide)
- ALDH1A1 (aldehyde dehydrogenase 1 family member A1)
- ALDH1A3 (aldehyde dehydrogenase 1 family member A3)
- AOC3 (amine oxidase copper containing 3)
- ASPH (aspartate beta-hydroxylase)
- ATP2B4 (ATPase plasma membrane Ca2+ transporting 4)
- AZGP1 (alpha-2-glycoprotein 1, zinc-binding)
- CAPN2 (calpain 2)
- CAVIN2 (caveolae associated protein 2)
- CCL5 (C-C motif chemokine ligand 5)
- CCN1 (cellular communication network factor 1)
- CCN2 (cellular communication network factor 2)
- CCND2 (cyclin D2)
- CD8A (CD8 subunit alpha)
- CDC42BPA (CDC42 binding protein kinase alpha)
- CDH1 (cadherin 1)
- CELF2 (CUGBP Elav-like family member 2)
- CENPE (centromere protein E)
- CFD (complement factor D)
- CHRDL1 (chordin like 1)
- CLTB (clathrin light chain B)
- CNN1 (calponin 1)
- CRYAB (crystallin alpha B)
- CSRP1 (cysteine and glycine rich protein 1)
- CST7 (cystatin F)
- CTSW (cathepsin W)
- CX3CL1 (C-X3-C motif chemokine ligand 1)
- CXCL3 (C-X-C motif chemokine ligand 3)
- CYP3A5 (cytochrome P450 family 3 subfamily A member 5)
- DUSP1 (dual specificity phosphatase 1)
- DUSP4 (dual specificity phosphatase 4)
- EREG (epiregulin)
- F2RL1 (F2R like trypsin receptor 1)
- FABP4 (fatty acid binding protein 4)
- FILIP1L (filamin A interacting protein 1 like)
- FOLR1 (folate receptor alpha)
- GABBR2 (gamma-aminobutyric acid type B receptor subunit 2)
- GAL (galanin and GMAP prepropeptide)
- GBP1 (guanylate binding protein 1)
- GBP2 (guanylate binding protein 2)
- GLIPR1 (GLI pathogenesis related 1)
- GOLGA8A (golgin A8 family member A)
- GPX1 (glutathione peroxidase 1)
- GPX2 (glutathione peroxidase 2)
- GZMA (granzyme A)
- GZMB (granzyme B)
- IGHM (immunoglobulin heavy constant mu)
- IRAK1 (interleukin 1 receptor associated kinase 1)
- ITGA6 (integrin subunit alpha 6)
- KCNMB1 (potassium calcium-activated channel subfamily M regulatory beta subunit 1)
- KIF20A (kinesin family member 20A)
- KLHL21 (kelch like family member 21)
- KLRK1 (killer cell lectin like receptor K1)
- LAMA4 (laminin subunit alpha 4)
- LCN2 (lipocalin 2)
- LMO3 (LIM domain only 3)
- LRRFIP1 (LRR binding FLII interacting protein 1)
- LTF (lactotransferrin)
- LYZ (lysozyme)
- MAOB (monoamine oxidase B)
- MAP3K5 (mitogen-activated protein kinase kinase kinase 5)
- MICAL1 (microtubule associated monooxygenase, calponin and LIM domain containing 1)
- MICALL1 (MICAL like 1)
- MMP9 (matrix metallopeptidase 9)
- MPHOSPH6 (M-phase phosphoprotein 6)
- MPP1 (MAGUK p55 scaffold protein 1)
- MT1E (metallothionein 1E)
- MT1F (metallothionein 1F)
- MT1G (metallothionein 1G)
- MT1H (metallothionein 1H)
- MT1HL1 (metallothionein 1H like 1)
- MT1X (metallothionein 1X)
- MTA1 (metastasis associated 1)
- MYH11 (myosin heavy chain 11)
- NACC2 (NACC family member 2)
- NKG7 (natural killer cell granule protein 7)
- NMU (neuromedin U)
- NT5E (5'-nucleotidase ecto)
- NTS (neurotensin)
- PALLD (palladin, cytoskeletal associated protein)
- PAWR (pro-apoptotic WT1 regulator)
- PCDH9 (protocadherin 9)
- PDLIM3 (PDZ and LIM domain 3)
- PDLIM5 (PDZ and LIM domain 5)
- PDZK1IP1 (PDZK1 interacting protein 1)
- PERP (p53 apoptosis effector related to PMP22)
- PHLDA1 (pleckstrin homology like domain family A member 1)
- PHLDA2 (pleckstrin homology like domain family A member 2)
- PLA2G2A (phospholipase A2 group IIA)
- PLN (phospholamban)
- POSTN (periostin)
- PRF1 (perforin 1)
- PYGB (glycogen phosphorylase B)
- RAP1GAP (RAP1 GTPase activating protein)
- RBM15B (RNA binding motif protein 15B)
- RNF130 (ring finger protein 130)
- S100A7 (S100 calcium binding protein A7)
- SCD5 (stearoyl-CoA desaturase 5)
- SDC2 (syndecan 2)
- SERPING1 (serpin family G member 1)
- SLC7A1 (solute carrier family 7 member 1)
- SLC7A11 (solute carrier family 7 member 11)
- SORBS1 (sorbin and SH3 domain containing 1)
- SPRR1A (small proline rich protein 1A)
- SQSTM1 (sequestosome 1)
- SRPX (sushi repeat containing protein X-linked)
- STAR (steroidogenic acute regulatory protein)
- TARP (TCR gamma alternate reading frame protein)
- TBC1D16 (TBC1 domain family member 16)
- TBC1D4 (TBC1 domain family member 4)
- TCL1A (TCL1 family AKT coactivator A)
- TFPI (tissue factor pathway inhibitor)
- TMEM158 (transmembrane protein 158)
- TNFRSF12A (TNF receptor superfamily member 12A)
- TOX3 (TOX high mobility group box family member 3)
- TPM1 (tropomyosin 1)
- TRAC (T cell receptor alpha constant)
- TRBC1 (T cell receptor beta constant 1)
- TRD (T cell receptor delta locus)
- TUBB2A (tubulin beta 2A class IIa)
- UPF3A (UPF3A regulator of nonsense mediated mRNA decay)
- WSB2 (WD repeat and SOCS box containing 2)
- ZNF91 (zinc finger protein 91)

Down-regulated or lower (111):
ADIRF AGR2 AHR AKR1C2 AKR1C3 ALDH6A1 ANK3 ARMCX2 ATAD2 ATP2A3 BACE2 BTG3 C2CD5 CCNE2 CCNF CD99 CDCA4 CDK1 CDK2 CDK2AP2 CDKN2C COL1A1 COPS7A CRTAP CYP4B1
DDX17 DNAJB1 DNAJC12 DTL EAPP EIF5A ENPP2 ESR1 FGG FIS1 FOLR1 FRZB FUT8 GALNT6 GNPDA1 HES1 HILPDA HOXC10 HPGD HSPA1A IFITM1 IGFBP4 IL13RA2 ISOC1 IVNS1ABP
KCNJ2 KRT19 LGALS3BP LOC100505650 LPAR1 MDFIC MDK MELK MSLN MSMB MUC16 MXRA5 NAT1 NEDD9 NET1 NOTCH3 NR1H2 NREP OLFML2A OSR2 PACSIN3 PBX1 PCLAF PCNA PDLIM1
PEG10 PLAT PLEKHF2 PMM1 PXMP2 RAD51AP1 RARA RETREG1 RNMT SCGB1A1 SERPINA1 SHC1 SLC2A3 SLC75A1 STC2 TFAP2C TFF3 TFPI2 TMED10 TMEM243 TMPO TOP2A TPD52L1 TPPP3 TRAPPC4
TSPAN6 TSPAN7 TUBB TYMS UBE2A UBE2C UCP2 UGT2B17 WFDC2 XBP1 ZMIZ1
